A549 ELLAGIC ACID 1ΜM 24H
Homo sapiens, Enrichr library Sciplex Drug Perturbation Signatures 2025

Set type: genes differentially expressed after treatment with a drug or compound
Resource: https://jaspar.elixir.no/

Up-regulated or higher (500):
ACTN4, DDX10, PHF21A, GPR135, RC3H1, HSPA4, MEGF8, COG5, ATAD2, TSPAN15, GNPDA1, SLIT3, TEAD1, TGFBI, COPB2, ITGB3BP, CAPNS1, SEC31A, COL4A3, SEL1L, RPS4X, POM121C, YIPF4, IGF1R, PAFAH1B1,
NIBAN2, CALR, FERMT2, ZNF292, IMMP2L, GAPDH, NAA25, CDK17, KRT8, RNASE12, GLI2, BSG, GRK5, MAP2K1, ANK2, SUMO2, RABGAP1L, ASXL2, RPL38, APBB2, ANXA2, PA2G4, SCAF11, ATP8B1, PANK2,
TRAPPC9, PDE4B, PLCE1, SLC39A7, VCAN, AKR1C2, ENO1, PRPF8, RCL1, PHACTR2, NIPBL, PIGF, LSM5, PLP2, PALB2, IGFBP4, MGAT5, RPLP1, TRAPPC6B, JOSD2, SNAPC3, ABL2, EIF3I, FXN, C2CD5,
CHD3, EFNA5, PTPRA, TOM1L2, CHD8, CCT3, EPB41, VEGFC, RRM1, UBE2R2, RBFOX2, LCOR, ANXA1, MTHFD1, MAP7, TP53, TRAP1, XPR1, ABTB3, NME1, LRPPRC, UBR4, RPS11, BRMS1L, NUP133,
WWOX, SDK1, S100A10, AKR1C3, BASP1, PLEKHA5, ADCY9, RTN4, FBXO17, TM9SF3, SLC44A1, ATP11A, PRIM2, DOCK7, UBE2K, ALDH3A1, EEF2, MNAT1, SMG6, MAP3K5, RPL37, CALM2, BNC2, RSRC1, TRIP12,
SLC7A6, KIAA1549, MYO5C, CLSPN, EIF3B, LGALS12, MAST2, VTA1, KDM4C, SLC52A2, IGF2BP1, ROCK2, HNRNPC, SMIM44, RAB10, CLUH, SREBF1, SCAI, GDI2, CLU, CGGBP1, OLA1, MRTFA, CCNI, SLA2,
TPM2, CTDSPL2, OAZ1, TRIM24, EBF1, PUS1, VKORC1L1, PCF11, R3HDM2, SEC23IP, AP2S1, RPS3, BORCS5, GFM1, TUBB, TOB1, DOCK10, SRGN, NRP2, TESC, SFT2D2, CASP8AP2, GGA2, PHACTR4, GCNT3,
HSP90AA1, FXYD5, CYTH1, RPSA, NHSL1, WDFY2, UNC13D, AP2B1, DNMT1, CDC37, PTCD3, RANBP17, CAPN7, ARID4B, ULK2, ACIN1, REEP4, MTDH, SNX6, USP3, CTSD, SPPL3, NKAIN3, CARMIL1, MREG,
ATP1B1, CAPRIN1, RPS21, ABL1, TOR1AIP1, NEIL3, BRCA1, EXOC4, DPP9, KRT81, DGKD, SLC38A7, CADM1, PBRM1, SMYD3, HOMER2, SLC25A3, MVB12A, ZNF526, APLP1, ST3GAL2, PKM, METTL15, TMEM120B, YME1L1,
AHCTF1, E2F3, SLC38A10, ANKRD52, COMMD10, MYL6, CCT7, VMP1, SOX9, SRPK2, ATP9A, GDNF, PPRC1, MED13L, B4GALT1, USP34, PTPRJ, ZNF586, MARCHF7, TCP11L1, SDHB, NSD1, PARD3, GRIN2B, ATP2A2,
PPP2R2D, PSMD14, HNRNPA1, POLA1, CSNK1A1, CD81, CMTM8, KRT7, ATG10, RPS2, NSFL1C, ARMC2, ATP9B, UBAP1, CD151, PARD6B, NAV1, EP300, CORO1B, BANP, PANK1, SCMH1, CUEDC1, CUL3, CEP152,
S100A4, CLSTN1, UBL4A, RSL1D1, VPS13B, NFIA, CEACAM6, ACLY, S100A11, SHKBP1, TCOF1, ABCC1, CMSS1, PRRC2C, ZNF251, REEP5, UBE2D3, PSMA4, GABRB3, ZYG11B, P4HB, ABCF2, DLG1, NDUFB10, EAPP,
UTP4, UNC93B1, CREB1, HACD3, RPS23, NRCAM, SERPINA2, TRIM33, UQCRH, CCNT1, NIPA1, SACS, S100A6, STRN3, TSPAN4, FMNL1, ZNF280C, NDRG3, GANAB, CORO1C, MYDGF, DCAF11, LITAF, PDE3A, ZNF283,
SDF4, SLC38A1, FTL, TAGLN2, PITRM1, PATJ, GPBP1L1, AP2A1, PDE4D, FLOT2, SYNE2, ACTG1, HSP90B1, KIF21A, KTN1, PALS2, ZC3H13, CELF1, ADGRG6, CTSL, LIMS1, IGSF11, IFT140, CST3, BICC1,
NDUFA2, SCFD2, RPL14, FLNB, TFDP2, FBXO28, WDR35, NOL10, PRKAR1B, CANT1, UBTF, TNFRSF1A, PPP2R1B, CADM2, CAMK2G, ZFAND3, OTUB1, CACNB4, TM4SF1, CHD7, KYAT1, TMEM131, DTL, GPC6, LAPTM4A,
BLVRB, PTPRG, NUDC, VPS51, FGFR4, ZNF394, MMS19, DHCR7, PSD3, ECPAS, PTDSS2, HPCAL1, SMURF1, HNRNPK, SNRPD2, SPSB1, CAMSAP2, MAGT1, VPS72, MICU2, RPL5, STX8, RPL34, SUCLG2, FEZ2,
ITGB5, ARFGEF2, PSPH, IPO7, SBNO1, AGAP1, WDFY1, UTRN, RPL39, RPS27L, PPP2R1A, NFIB, CCDC142, BRD3, SLC19A1, TUBA1B, RSPO3, UBB, ZC3H4, HSPH1, SLC7A7, POLR2A, PRKDC, UBA2, NARS2,
HUWE1, SPSB2, SERINC5, FBXO34, TP53BP1, FKBP5, PDS5B, EIF3H, ADNP2, ANAPC5, RAB40C, IKBKB, ELOVL5, ASTN2, UBA52, MPZL1, FTO, BLM, TBC1D16, TET3, PDIA6, PRSS23, MACROH2A1, CD109, NCOA3,
VCP, ZRANB3, NXPE3, PPARG, ADCY7, NLN, ASPH, GMPS, RBBP6, PSMD5, COX6A1, UROS, DYNC2H1, ZNF644, ATP2B1, SOS1, HEATR5B, NRF1, EXT1, FAM174B, BTBD1, HLCS, GNA12, MFHAS1, RNF149,
SLC29A2, SRBD1, QRICH1, LASP1, HELLS, PARN, RHOT1, HSPG2, NVL, FRAS1, YLPM1, PLCD3, TELO2, MACF1, FOSL1, COX6B1, ATP5F1E, GCLC, COX8A, DHX35, R3HDM1, HNRNPA2B1, TBC1D5, KIAA0319, FGFR1

Down-regulated or lower (500):
ABCC3, ABTB2, ACYP2, AEBP2, AGTPBP1, AHI1, AHNAK2, AHSA1, AK8, AKR1B10, AKR1C1, ALCAM, ALDH1A1, ANK3, ANKIB1, ANKRD18A, ANXA11, ANXA4, AOPEP, AP3B1, APP, APTX, ARB2A, ARFGEF3, ARHGAP26,
ARHGAP5, ARHGEF28, ARID2, ARID4A, ARIH1, ARL15, ARL8B, ASAP1, ASH1L, ASPM, ATP5MC2, ATRX, BABAM2, BCAS3, BLTP1, BMERB1, BMPR1B, BOD1L1, BPTF, BRCC3, BRD10, BRWD1, C2CD3, CA12, CAAP1,
CACNA1D, CACNA2D1, CAMK2D, CAMKMT, CAPZB, CBR4, CD46, CD55, CDC27, CDC42BPA, CDC42SE2, CEMIP2, CENPB, CERS6, CFH, CHCHD10, CHML, CLASP1, CLDN2, CLIP2, CLPTM1, CLPX, CNNM1, CNTN1, CNTNAP3B,
COL4A5, COL5A2, COPG2, COX7A2, CP, CPEB2, CPEB4, CRY1, CSGALNACT1, CSNK1D, CSTPP1, CTBP2, CTNNA1, CTSB, CUX1, CYB5B, CYP24A1, DCAF6, DCAF7, DCBLD2, DDAH1, DDX17, DDX46, DDX6, DENND4A,
DENND5A, DHX9, DIDO1, DLG5, DNAAF9, DNAH14, DNAJC22, DOP1B, DSCAML1, DSG2, DSPP, DSTN, DSTYK, DYM, DZIP1, ECT2, EDN1, EEF1D, EGFR, EGLN1, EHBP1, EIF1, EIF4G1, ELL2, EML4,
ENAH, EPB41L1, EPHX1, ERBB3, ERC2, ERLEC1, ERO1A, ESYT2, ETV6, EVI5, EXOC6B, EZR, FAF1, FAM107B, FAM20B, FAM222B, FAT1, FBXW4, FCGBP, FCHO2, FCHSD2, FGA, FGB, FHIT, FKBP10,
FN1, FOXK1, FOXK2, FOXP1, FRMD3, FRMD4A, FRS2, FSTL4, FYCO1, GAB2, GBE1, GIGYF2, GLS2, GMDS, GNAQ, GNE, GOLGA2, GOLGA4, GOLGB1, GOLIM4, GOLM2, GOSR1, GPCPD1, GPRC5A, GPRIN3,
GRB10, GSK3B, GSR, GTF2A2, GTF2E2, H4C3, HDAC8, HDLBP, HECTD4, HERC1, HERC4, HGD, HIBADH, HIP1, HLA-A, HMBOX1, HMGCS1, HNRNPR, HNRNPU, HP1BP3, HSDL2, IDE, IGF2BP3, IL6ST, INTS14,
INTS9, IREB2, IRS2, ITFG2, ITGA3, ITGB1, JMJD1C, KANSL1, KCNK1, KCNT2, KIAA0319L, KIF13B, KIFC3, KLF5, KMT2A, KMT2E, LAMP1, LARP1B, LARP4B, LDLR, LDLRAD4, LGMN, LIMCH1, LMNA, LMTK2,
LNPEP, LPGAT1, LPP, LRBA, LRMDA, LRP10, LRP5, MACROD2, MAP2K4, MAP3K14, MAP3K20, MAP4K3, MAPK6, MARK3, MCU, MED13, MGLL, MGRN1, MIA2, MINDY2, MIPOL1, MKI67, MKLN1, MKNK2, MLLT10,
MLPH, MORC2, MORC4, MORF4L1, MPG, MSI2, MTCL1, MTIF2, MTRFR, MTUS1, MUC5AC, MUC5B, MYADM, MYO1D, MYO9A, NBAS, NBEA, NBEAL1, NCKAP1, NCOR1, NEDD4, NEDD4L, NEMF, NEO1, NFE2L2,
NFX1, NKTR, NLK, NOP58, NOSTRIN, NOTCH3, NPAS2, NPEPPS, NR2C1, NR3C1, NR4A1, NRDC, NRG1, NRIP1, NRP1, NSD2, NSD3, NUAK1, NUCB1, NUFIP2, OGA, OPHN1, OSBPL9, PABPC1, PALLD,
PAPPA, PAWR, PCED1B, PCGF6, PDE10A, PDE8A, PDIA3, PDK4, PDLIM5, PDZD8, PERP, PHGDH, PHKB, PHLPP1, PI4KA, PIGL, PIKFYVE, PLCB1, PLD5, PMEPA1, POGZ, POU2F1, PPA2, PPP1R9A, PPP2R5C,
PPP6R2, PPP6R3, PREPL, PRKACB, PRKCA, PRKCSH, PRTG, PSME4, PTBP3, PTGR1, PTK2, PTMS, PTOV1, PTP4A1, PTPN3, PTPRF, PTPRK, PUDP, PXDN, RAB2A, RAB6A, RAB7A, RABL6, RALGAPA1, RANBP9,
RARRES1, RASEF, RB1CC1, RBM26, RBM39, RBM47, RBM5, RBM6, RESF1, RFX3, RGS3, RHOBTB3, RIOK3, RMND5A, RNASE1, RNF103-CHMP3, RNF24, ROBO1, RORA, RPAP2, RPL15, RPL29, RPL3, RPL30, RPLP2,
RPRD2, RPS19, RPS6, RRAS2, RSU1, RUNX1, SAE1, SAMD4A, SANBR, SBF2, SCAPER, SEPTIN6, SERPINE1, SFMBT2, SGO2, SH3PXD2A, SHANK2, SHLD1, SHTN1, SIDT1, SIK3, SINHCAF, SIPA1L1, SIPA1L3, SLC12A2,
SLC12A6, SLC19A2, SLC20A2, SLC23A1, SLC25A2, SLC27A2, SLC35F3, SLC38A2, SLC38A9, SLC9A8, SLTM, SMAD2, SMC1A, SMC6, SMIM14, SNX14, SNX29, SPAG9, SPATS2L, SQSTM1, SREBF2, SREK1, SRGAP1, SSH2, ST3GAL3,
STAT5B, STIL, STK24, STXBP5, SUMF1, SVIL, TACC1, TACC2, TANC1, TANC2, TAOK3, TASOR2, TAX1BP1, TBC1D4, TBC1D8, TCERG1, TFCP2, TFPI, TGIF1, THRB, THSD4, THSD7A, TM4SF20, TMC5, TMEM135,
TMEM156, TMEM41B, TMEM65, TMOD3, TMTC2, TNFRSF10B, TNRC18, TNRC6B, TNS3, TOP2B, TP53I3, TP63, TPGS2, TPM1, TPM4, TRAM1, TRAPPC10, TRPC4AP, TRPM7, TUBA1C, TULP4, TXNRD1, UBE2Q2, UBE2Z, UBE4A,
UBR3, UEVLD, UNK, UPF3B, UQCC1, USP24, UTP6, VAV3, VCL, VPS13A, VPS13C, VRK2, WAPL, WDR44, WWC1, WWTR1, YAF2, YWHAQ, ZBTB38, ZFAND6, ZFP64, ZKSCAN1, ZNF33A, ZNF638, ZNF704
